Gene list: CPC005 HA1E 24H-sdm25n hydrochloride-10.0
Species: Homo sapiens
Database: Enrichr library LINCS L1000 Chem Pert
Set type: genes differentially expressed after treatment with a drug or compound
Resource: https://clue.io/

Up-regulated or higher (113):
IGHM, KARS1, AGER, ZNF787, NASP, ITGB1BP1, KCNJ12, LMX1B, ENDOU, CTSE, INO80B, ADCY9, RASGRP2, NSUN5, SYT12, CRYGC, DNMT1, KCNQ2, ARSD, TGM2, TBC1D1, HUNK, CPD, KCND3, NR4A2,
LTBP4, COCH, DEPTOR, PRPF4, CMAS, MAP3K7, TGM3, ZNHIT3, CDC14B, ATP6V0E1, CEP76, YRDC, MLEC, GRIN1, BAG3, PPP2R5E, ZXDC, LTBP3, PLPBP, PRPF40A, MAPRE3, CAST, TIMP3, MSX1, ARID4B,
FASTKD5, ENPP1, PSG3, AP2B1, TAPBPL, MEAK7, NPAS2, POU4F2, KLHL26, ITGA2B, FERMT2, AFF1, CACNB2, CAPG, PAX4, KRT31, MOG, CXCR4, DYNLT3, ITCH, P2RY13, ZXDB, CALHM2, PYY, IVD,
CYP2E1, MPP3, IGF1R, PLCE1, ATF2, IFT122, ZNHIT6, SYNRG, DIMT1, AGRN, FOXM1, ABCA1, GNA15, HTR5A, ITPK1, TFB2M, NRXN2, CCND2, ZNF79, ITGB3BP, CRYGB, ZNHIT2, PIP4K2A, ZNF783, PSMD10,
POU3F2, PTMA, KCNJ5, PRSS23, HUS1, MPZL1, WASHC3, RBM42, PATJ, TADA3, CTNNAL1, DTX2, P2RY2

Down-regulated or lower (45):
- ABCC6 (ATP binding cassette subfamily C member 6)
- ABCD1 (ATP binding cassette subfamily D member 1)
- ABHD5 (abhydrolase domain containing 5, lysophosphatidic acid acyltransferase)
- ARMC9 (armadillo repeat containing 9)
- ATP4A (ATPase H+/K+ transporting subunit alpha)
- B4GALT7 (beta-1,4-galactosyltransferase 7)
- BABAM2 (BRISC and BRCA1 A complex member 2)
- BBS4 (Bardet-Biedl syndrome 4)
- BRD4 (bromodomain containing 4)
- BTC (betacellulin)
- CACNB1 (calcium voltage-gated channel auxiliary subunit beta 1)
- CALCB (calcitonin related polypeptide beta)
- CCL5 (C-C motif chemokine ligand 5)
- CD164 (CD164 molecule)
- CD47 (CD47 molecule)
- CD86 (CD86 molecule)
- CDC42SE1 (CDC42 small effector 1)
- CDK10 (cyclin dependent kinase 10)
- CFLAR (CASP8 and FADD like apoptosis regulator)
- CHD7 (chromodomain helicase DNA binding protein 7)
- CSH1 (chorionic somatomammotropin hormone 1)
- DHRS12 (dehydrogenase/reductase 12)
- DNAH17 (dynein axonemal heavy chain 17)
- DNAJC4 (DnaJ heat shock protein family (Hsp40) member C4)
- DOT1L (DOT1 like histone lysine methyltransferase)
- DYNLT1 (dynein light chain Tctex-type 1)
- EDNRB (endothelin receptor type B)
- EHMT1 (euchromatic histone lysine methyltransferase 1)
- ESS2 (ess-2 spliceosome associated protein)
- ETV6 (ETS variant transcription factor 6)
- FXR1 (FMR1 autosomal homolog 1)
- GH1 (growth hormone 1)
- GP2 (glycoprotein 2)
- HCG4B (HLA complex group 4B)
- IPO13 (importin 13)
- NALF2 (NALCN channel auxiliary factor 2)
- NTRK2 (neurotrophic receptor tyrosine kinase 2)
- PHKG2 (phosphorylase kinase catalytic subunit gamma 2)
- PRB1 (proline rich protein BstNI subfamily 1)
- PRDX6 (peroxiredoxin 6)
- SLC1A4 (solute carrier family 1 member 4)
- SMAD3 (SMAD family member 3)
- ST3GAL5 (ST3 beta-galactoside alpha-2,3-sialyltransferase 5)
- TNFRSF4 (TNF receptor superfamily member 4)
- ZBTB35 (zinc finger and BTB domain containing 35)
